RMC-6236_COLO 205
Homo sapiens, Harmonizome dataset Tahoe Therapeutics Tahoe 100M Perturbation Atlas

RMC-6236 perturbation in COLO 205 cell line (Tahoe Therapeutics)

Set type: drug perturbation
Association: gene-drug perturbation associations by differential expression of gene following drug perturbation
Measurement: gene expression by RNA-seq

Increased expression (100):
LCN2, FTH1, B2M, LMO7, RNF213, EXT1, MACC1, EPSTI1, SPTBN1, SYNE2, GCLC, MUC13, DST, AKAP13, ETV6, DUSP16, ATP10B, IFIT2, PDZD8, SIPA1L2, TMC5, MX2, MX1, LURAP1L, B4GALT5,
KLF5, FNIP2, SFTPA2, HSP90AA1, SPATS2L, INPP4B, ALCAM, TRIM2, LIMA1, IFIT3, RABGAP1L, TIPARP, FTL, ADAR, SRRM2, PARP9, CATSPERB, SERINC5, PARP14, KYNU, CTSB, LOC102724023, GULP1, ABCA1, MTUS1,
PRRC2C, IFIT1, SAMD9, RBM47, NFE2L2, SLC12A2, IFI6, OAS1, MYO5B, TSC22D1, SIK3, EEF2, SYT1, SP100, AOPEP, PTBP3, DPP4, FAT1, ZNF292, EIF2AK2, RND3, KTN1, MGAT5, SET, ARHGAP5,
HSP90AB1, IFNGR1, CREB3L2, HIVEP2, PTGR1, ELF3, SLC40A1, LPP, TXNRD1, DSTN, LUC7L3, EPS8, RPL7L1, HKDC1, MAP3K1, CLOCK, DSPP, SOX9, YAP1, LYN, ATP9A, ANXA4, PCBP2, NPM1, NPEPPS

Decreased expression (100):
ANXA2, EGR1, TPT1, INTS6, CYP3A5, EZR, CHST11, SQSTM1, ANKRD10, HCN1, GAPDH, HSPA5, HSP90B1, GMDS, TM4SF19, NDRG1, MCTP1, SEC31A, SDC4, RAB7A, P4HB, EFNB2, BTBD9, SEMA4B, FOS,
DNAJC3, TNS4, GFPT1, VCL, PRKCA, STAT3, LAMA4, TNFRSF10B, N4BP2L2, AREG, MCL1, ERRFI1, NPSR1, MORF4L2, HM13, SHB, GOLGB1, ITGA6, ASPH, AHI1, IRF1, HDLBP, FNDC3B, YWHAZ, UFM1,
SCD, ZMYND8, PKM, TM4SF1, BAIAP2L1, RAB1A, PLSCR2, CTNNB1, VPS37B, COG6, HLA-B, S100A10, HMGCS1, POLR2A, AGAP1, RBM39, RALY, FOSL1, TUFT1, PTPN12, LRCH1, BLZF1, CALU, NUFIP2, LRRC8A,
PIBF1, MBNL2, SPAG9, DIS3, DNAJC15, VOPP1, AP3B1, ATP2C2, SEC24D, LDLR, POU2F2, ANKRD17, PLAUR, ZCCHC7, IRS2, ACTN4, ZMYM2, MON2, MAML2, RSAD2, SDCBP2, GNAS, SLC16A3, TM9SF2, ARF4
